Organism: Mus musculus
Source: Enrichr library RNAseq Automatic GEO Signatures Mouse
Set type: genes differentially expressed between conditions of a GEO RNA-seq study

Up-regulated or higher (250):
A830018L16Rik, Aars1, Acot4, Adgrb2, Adm2, Agap2, Ahcyl, Aire, Akt1s1, Aldh18a1, Aldh1l2, Alg3, Ankrd34a, Ap3b2, Hap1, Arhgap33, Arhgef2, Arpp21, Asb8, Asic4, Asns, Astn1, Atf4, Atf5, Atp1b2,
Atp5f1d, Atxn2l, Babam2, Baiap3, Barhl1, Basp1, BC029722, Bcl2, Bid, Brinp2, Cacng3, Calb2, Caly, Camk2a, Camkv, Cars1, Ccdc124, Ccs, Cd68, Cdo1, Celf4, Celf5, Chac1, Champ1, Chchd10,
Chd5, Chrm3, Ciart, Clu, Cnih3, Comt, Cox6a2, Cpne4, Creld1, Ctsa, Cx3cl1, Cx3cr1, Cyb5r1, Cyp4x1, Dad1, Ddit3, Ddr2, Dlk1, Dnah1, Dnajc30, Dpagt1, Egr1, Eif4ebp1, Elapor1, Enc1,
Eps15l1, Erdr1x, Fam163b, Fcer1g, Gaa, Gars1, Gatc, Gemin5, Gfap, Glipr1, Gm13127, Gm13767, Gm13981, Gm14421, Gm2423, Gm29609, Gm4491, Gm4767, Gm7008, Gm8707, Gm8719, Gng3, Gng4, Gorasp2, Gpnmb,
Gpr26, Grin1, Grina, Hcfc1r1, Hcn3, Herpud1, Hexb, Hmox1, Hpcal4, Iars1, Icam5, Il7, Jph3, Krtcap2, Laptm5, Ldb2, Lingo1, Lmtk3, Lrrc55, Ly6e, Magee2, Map1s, Map6, Marchf9, Mars1,
Meaf6, Mid1, Mrps15, Mrps18b, Mrtfb, Mt1, Mt2, Mthfd2, Mybbp1a, Myoc, Nars1, Ncam1, Necab3, Niban1, Nnat, Noc2l, Nolc1, Nrgn, Nsg2, Numbl, Nup62, Nupr1, Nyap1, Ostn, Oxa1l,
Pabpc1l2a, Panx1, Parl, Pcdh10, Pcdh11x, Pcdha6, Pcdhga2, Pcsk1n, Pfn1, Phgdh, Pianp, Pld3, Plppr3, Pou4f2, Praf2, Prkar1b, Prl2c2, Psph, Pusl1, Rab3a, Rac2, Rasal1, Rasgrf1, Rasgrp4, Rfx1,
Rhbdd2, Rhno1, Rnf208, Robo1, Rogdi, RP23-79K4.4, RP24-78F23.1, Rpl21-ps8, Rpl3, Rps12, Rps2-ps13, Rrs1, Rtl5, Rtl8b, Sars1, Scamp3, Scand1, Scn3b, Sema6a, Serpinf1, Sertm1, Sesn2, Shisa7, Shisa9, Shmt2,
Slc16a14, Slc1a4, Slc38a7, Slc5a5, Slc7a1, Slc7a3, Slc7a5, Slit1, Smn1, Snrpa, Snx12, Sorcs1, Ssbp4, Sst, St6galnac5, Syn1, Syngap1, Syt5, Syt6, Tecr, Tenm2, Tenm3, Terf2ip, Tfap2d, Thra, Tmem130,
Tnr, Trib3, Trim66, Triobp, Trmt112, Tuba4a, Ubl7, Ubqln4, Vegfa, Vgf, Vstm2l, Wbp2, Wfs1, Xlr3a, Yars1, Ypel3, Zcchc12, Zcchc3, Zfhx3, Zfp316, Zfp358, Zfp414, Zfp827, Znrf1

Down-regulated or lower (250):
1700066M21Rik, 5330438D12Rik, Abca8a, Acyp2, Adcy2, Adora2b, Ak4, Akap19, Dao, Ap1s2, Arln, Aspa, Asph, Atp2a3, Atp5f1c, Atp5f1e, Atp5mk, Atp5pd, AW822252, BC067074, Bmp1, Bmp2k, Bnip3l-ps, Calb1, Calml4,
Ccdc28b, Ccdc50, Ccne2, Cemip, Cers5, Cert1, Cetn2, Cggbp1, Chm, Chmp2a, Chordc1, Chpt1, Cldn2, Clec2l, Clic6, Clybl, Col17a1, Colec12, Commd6, Cox7b, Cox7c, Cpq, Crbn, Dbi, Ddt,
Dgkz, Dio2, Dipk2a, Dynlrb2, Dynlt3, Dzip3, Eef1akmt1, Elovl7, Enpp2, Epb42, Erlec1, Ermn, Etfrf1, F5, Fam177a, Far1, Fastkd3, Fem1c, Fgf12, Folr1, Gabarapl2, Gabpa, Gabra6, Garnl3, Gdf11,
Gfod1, Gkn3, Gm10053, Cycs, Gm10273, Gm10288, Gm10645, Gm11225, Gm12918, Gm13237, Gm13669, Gm13680, Gm15446, Gm15515, Gm16288, Gm16490, Gm17775, Gm18451, Gm2026, Gm20900, Gm28439, Gm3055, Gm43540, Gm43960, Gm5113, Gm5473,
Gm6139, Gm6206, Gm7964, Gm9493, Gm9517, Gm9938, Gnaz, Gpr22, Gpx8, Gstk1, H2-Q7, Hccs, Hmgn2-ps, Homer3, Hook3, Hopx, Ice2, Icmt, Idi1, Ifi27, Igfbp2, Itm2a, Kcne2, Kcng4, Kcnj13,
Klkb1, Larp4, Lepr, Lgals1, Lrrc39, Lum, Mblac2, Mfrp, Mob4, Mpc1, Mrpl20, Mrpl32, Mrpl42, Msx1, Mxd4, Ndufab1-ps, Ndufb4, Ndufc1, Ndufc2, Ngly1, Npffr1, Ogn, Olfm3, Patj, Pcmtd1,
Pde5a, Pde6a, Pdhb, Pheta2, Phldb2, Plcb3, Plk5, Polr3k, Pomgnt1, Ppia, Ppp1cb, Ppp1cc, Ppp1r17, Ppp1r2, Prdx2-ps1, Prlr, Prmt8, Prr32, Psma4, Psmb1, Pter, Ptpn4, Pvalb, Rab18, Rbm41,
Rbp1, Rgs8, Rhot1, Rock1, RP23-296K6.1, Rpl17-ps5, Rpl22l1, Rpl9, Rps27l, Rsbn1, S100b, Samtor, Sbk1, Sdc1, Sdhaf4, Sec63, Septin2, Septin7, Serf2, Serpina1e, Sesn1, Sgk3, Slc12a2, Slc15a2, Slc16a12,
Slc31a1, Slc38a6, Slc4a10, Slf1, Smox, Spag5, Spata31f1a, Spmip6, Srgn, Stag1, Stag2, Stard4, Steap1, Stk17b, Strap, Svip, Tasor, Tead2, Tfrc, Thoc7, Thrsp, Thumpd3, Timm8b, Tma7, Tmem126b,
Tmem164, Tmem184c, Tmem65, Tmem70, Tmsb15l, Tmsb4x, Tmx3, Tnfaip2, Tomm40l, Trim2, Trim23, Ube2g1, Vwa7, Wdfy1, Wdr86, Wfdc2, Yae1d1, Yy1, Zbtb44, Zfas1, Zfp1008, Zfp433, Zfp760, Zfp966

Gene list: Amino Transport Spectrum Disorder GSE87808 1
Study: GSE87808
